Perturbed factor: CCND3 (DataSet_03_036)
Organism: Homo sapiens
Source: KnockTF
Method: differential expression after knockdown or knockout of a transcription factor or cofactor; direction is not given

Most changed genes, in the source's order (500):
RAI14, CRISPLD1, XK, APOD, EGR2, FOXI1, MAP4K3, PSENEN, PRRG1, TOX2, ATP7B, ASCL1, MIR3682, COXFA4L3, PKD2, ZNRF3, H2BC4, RFWD3, OTUD6B, RPS6KC1, GPR158, NFKBIZ, PCDHB14, CMPK2, NELL2,
MARS2, SHPRH, CCDC78, CALCR, GABBR2, P2RX5, RFXAP, GHR, RAI2, CCDC142, ACSL1, UAP1L1, IFIT1, PRORSD1P, LRP8, TFF3, RRAGD, FABP5, GEMIN5, ELOVL2, C4orf46, PLEKHH1, ZNF260, SNORA21, FGF13,
METTL2B, IRAK1BP1, SCIN, POLR1G, DDX60, EAF1, TTC7B, NPY1R, HERC5, PGBD5, NPY5R, PRSS16, CAV1, SPAG1, TRIM16, LAMB1, HPDL, MAP3K21, FREM2, ENC1, TMEM87B, SLK, KDM1B, PRKAR2B, DISP2,
A1BG-AS1, ASAP2, PHF2P1, NAP1L2, IFIT3, MALAT1, IFI6, ZNF792, MANEAL, PARP9, FRK, ZNF329, SASH1, FAR1, OSTM1, FHOD1, TUBB2A, SLC4A3, SACS, TNFRSF13C, PUS7, LAMC1, ABCB10, RDH12, MAGEE1,
GABPB1, HSPA4L, PPID, GJA1, MSL2, SULF1, MAN1A1, SHISA2, CCNYL1, BIRC6, HEATR4, FICD, GRM2, SPATA31G1, ST3GAL5, CYP27B1, KLK11, OSBPL11, TNFRSF21, KLHDC3, UBP1, MOCS2, KRT6A, DDX55, OPTN,
C2CD2, NFE2L3, GFPT1, ARHGAP36, CUEDC1, VSIG10L, TPSG1, PARP12, CYP4F11, GUF1, AGL, NALF2, PLPP3, FAIM, FBLN7, S100A2, SECTM1, LBH, SLC35F2, SLC16A14, PIGW, STRADB, CLIC3, IL17D, EIF5A,
DDX60L, WIPI1, MYPOP, RTN4RL1, REEP3, APPL2, LCA5L, ZNF318, ATG4C, CLCA1, KDM2B, MAP7D1, CCNJ, FLVCR1, ZXDA, ERAL1, GPR137C, NCKAP5, SAMD9, ANO8, SOX2, NLRP8, DNAH8, DONSON, MICAL1,
ABHD15, ABCA17P, PAK6, C9orf40, WNT2B, MRPL19, LOC200772, RLF, DFFB, NIPSNAP3A, WASF3, GMCL1, PPRC1, BHMT, CPLX1, MLLT11, PPIP5K2, PEX12, PGBD1, DDHD2, ASCL3, OR10H3, MALT1, GXYLT1, WASHC4,
PRTN3, CDK5R1, ZNF283, UBE2V2, IFIT5, FKTN, ARMCX2, PCGF5, TMEM64, BSG, ZNF738, ELFN1, PRDM12, HECTD3, MATCAP2, CALHM1, LDAF1, PRAMEF10, TLE2, CS, PLAA, CNR2, GPCPD1, NDRG4, IFI44L,
FZD7, GDAP1, STXBP5, CFL2, DTX3L, PLEKHG1, TMEM86B, UXS1, AMD1, TMEM123, POLR1A, FLT3, ZNF786, BLMH, IFRD1, SMAD7, P3H4, CDCA7L, BRD2, NAA50, PRTFDC1, HERC2, PM20D2, CELSR3, ZHX1,
YTHDC2, PSMB9, HPS5, NUDT13, FPGT, DDX11L2, NFXL1, NAF1, ALKBH6, E2F5, LOC644656, PSMD6, DNAJB6, PANK3, RRS1, BTBD3, ZNF750, MYLK2, CMTM8, WHAMM, STT3A, MID1IP1, SYBU, ERMAP, XIRP1,
FNBP1L, INPP5E, H3C2, KCNJ8, CNOT12, COL7A1, ANXA3, TGFB1I1, SDHAF4, KCNH8, SPDYE2, FOXA1, PTPDC1, CIRSR, FOXD1, HTRA1, TXNIP, ARSF, HEATR5A, CCND3, IGDCC4, UTP20, FHL1, YPEL3, RCN1,
KLHL15, ZNF616, EIF5A2, GNPDA2, SH2D2A, HOMER1, PLA2G4C, SRSF6, GCLM, ATP2B4, AGR3, H2BC13, ZNF879, FERRY3, STEAP3, BAX, CEP135, SLC25A32, WFDC6, YAP1, FBXO17, THAP9, XPO4, VEZT, AIMP1,
PFAS, CXCL12, CRIP2, KCNE4, FUT1, ADAMTS14, PRPF39, MANEA, AP2S1, ADSS2, MAK16, TMEM38B, LCLAT1, GARIN1A, NR1D2, VPS37A, CAMK1, TSEN2, RWDD4, DCAF12L2, GYS1, SHCBP1, CDKN2AIP, IKBIP, RANBP2,
IGSF9, RHOU, RRP15, TTC9, KDM6A, ZNF468, TPPP3, JAK2, RPRD2, IGF1R, MAP4K4, CARNMT1, CBLL1, ZNF571, CAB39L, NETO2, SLC16A6, STRN4, RLIM, PRDX5, LBR, CHEK2, TET1, XAF1, ZNF618,
ARHGAP5, USP45, GRHL3, MAD2L2, GNMT, KLHL13, PCP4, GBP3, ZNF45, ATP2C1, DUSP5, DGKK, PPP4C, BEND3, ABCE1, MMEL1, MAP1S, BACE2, UBE2S, LAMP3, MICALL1, GALNT7, PGM3, MEX3B, CLDN10,
RIOK1, WDR36, SLC9A6, PNPT1, TMEM268, RAP1GAP2, CPNE2, ATL2, STING1, SEPTIN10, NPPA, DNAJB9, TMEM95, QRSL1, VLDLR, ENTPD1, MMP25, RPA4, SMAD1, SPATA31H1, TAF1D, SOCS7, AEBP2, SENP7, RLN3,
PGCKA1, ZNF200, HTR3C, PHF12, MOGAT1, NUS1, IRS1, BAG2, DCAF17, ZNF516, STBD1, HPS3, ZDHHC23, ZNF823, KCNA10, KCNS1, AHCTF1, FCRLB, ELAPOR2, CCDC60, CHUK, CPSF2, ZNF280C, ZNF805, MCOLN2,
UHMK1, KIAA1586, TERF1, ANKRD46, SPATA2, HS2ST1, ZNF268, ADORA2B, SNX30, LSR, ZNF304, NDP, SGMS2, UBR1, RILPL1, XRN1, SLC16A8, SETD2, DNAJC17, AGPAT2, WDR82, RBM34, SOCS6, AMPD2, COL21A1,
SLC16A2, SHISA7, MAPKAPK5, AP3B2, CGREF1, TAP1, H3-4, ZNF195, AIDA, OPN3, DYNLL2, ATP6V1G2, KLF10, NCEH1, PCDHB16, SMNDC1, ZBTB39, SLC6A8, PLLP, SCUBE2, MBIP, BRD1, HACD1, GPR62, PSMC3
